Organism: Homo sapiens
Source: Enrichr library LINCS L1000 Chem Pert
Set type: genes differentially expressed after treatment with a drug or compound
Resource: https://clue.io/

Up-regulated or higher (142):
S100A14, FLRT2, TMEM45A, ADAMDEC1, SERPINF1, MT1X, ATF3, BTG1, XIST, KLF10, PPBP, CSTA, REPIN1, GPNMB, CXCL8, FOXJ3, KRT5, IGLL1, DEFA4, MMP9, TIMP3, MXI1, CD59, GYPC, CA1,
ST6GALNAC2, BBX, LMO4, CCL19, MMP12, TRBC1, CRISP3, EXPH5, USP7, SPARCL1, LEF1, LCN2, GSN, KRT6B, CSRP2, ENC1, GCLC, SLC25A36, PIM1, SCARB2, TCF7, GLUL, ACKR3, ATP6V0B, YPEL5,
IGKC, CD24, UBE2C, TP53BP2, ECM1, HEY1, PFN2, IL7R, EMP2, SCD5, ETS2, GPM6B, ATP1A2, CD163, TSC22D3, PLEKHF2, IER3, SCGB2A2, MKRN1, CD74, UGCG, FASTKD5, CXCL13, SELENBP1, THBD,
GADD45B, FZD7, KLF4, APOD, HEXIM1, TSC22D1, NFIL3, FOSB, TSPAN7, SELENOP, GAS7, TYROBP, EMP1, NUPR1, MGP, NTRK2, BCL6, BRD2, IFI27, S100A9, ID2, HLA-DRA, HNRNPD, ID3, ALDH1A3,
DUSP4, ZNF423, NR4A2, SFN, GADD45A, IGFBP3, ZFAND5, INSM1, IFRD1, SNHG32, TNFAIP3, IFITM1, PRKAR2B, FOS, MME, HLA-DQA1, CST3, CELF2, TRD, PELI1, QPCT, FABP4, HMOX1, CILP, NAP1L2,
MAFB, NRN1, TXNIP, CD9, PRG2, PTCH1, NRIP1, AKR1C2, GNAI1, CLEC2B, CLCA4, NFKBIA, ABCA8, PSAP, SERTAD2, SOX4, CCNI

Down-regulated or lower (47):
ASCC3, STAMBP, PPP2R3C, SLC1A1, PDZK1, XBP1, KDELR3, RBPMS, GSTT1, TOX3, DPP4, MRPL12, PEPD, AGPAT5, TOP2A, CARD10, TYMS, UBE3C, BLVRA, SKIC8, MST1L, TIMM9, CYFIP2, BAZ1A, PCM1,
CCND1, SEC24D, SLC2A10, PRKCA, SRP54, CDK19, POP4, TXLNA, CEBPA, EIF1AY, QDPR, SEL1L3, GALE, LSM6, SNHG14, TGM2, AGT, PIP4K2B, NOC3L, SEC23A, ERBB2, POLE2

Gene list: LJP005 HEPG2 24H-foretinib-10
